# BRD-K03243737

Organism: Homo sapiens
Source: Harmonizome dataset LINCS L1000 CMAP Chemical Perturbation Consensus Signatures
Set type: small molecule perturbation
Association: gene-small molecule associations by differential expression of gene following small molecule perturbation
Measurement: gene expression by L1000 assay

Increased expression (219):
RPS11 DIP2C RPL41 PRDM10 SPP1 ZNF107 PAXBP1 PNN CCNT2 TYW1 EGLN1 RPS19 RPS16 SELENOP RGS13 RPS10 ALDH5A1 RASA4 ARHGEF6 TBC1D2B ZNF274 ZNF273 TIAL1 RPL27A FMOD
TUT4 CEP350 CAPN7 ATAD2 TERF2 NPEPPS TFDP1 GPNMB ZNF430 USP16 TAF4 TASOR2 SETD2 PHF20L1 ANKRD10 NCOA6 RAF1 PHF8 GOLGA8A BTN2A1 DHX29 ZNF267 ANKRD46 PLCG2 FCHSD2
NCOA3 RPL31 PLCL2 AKAP8 MBD4 RPL32 RPS14 RPL21 PRRX1 RBM5 RPL37A DMTF1 POLR3K SLAMF8 RASA2 SNHG32 SMC2 SMCHD1 SEC24B EEF1A1 SATB1 OFD1 CTLA4 DERL1 ZCCHC14
ST3GAL6 CRYGB CD84 HIC2 WDFY3 CENPC METTL3 KLHL9 PBRM1 RPS24 GMPR2 RPS13 ARSB TNFAIP8 UQCRH WEE1 STIMATE DPY19L2P2 PRPSAP2 ALKBH1 USP47 PRDX1 RPS8 ERCC3 FOXJ2
WIPF2 CSPP1 SAMD9 RBBP6 CEP43 GORASP1 GOSR1 EIF6 RNF111 TRIM33 PPWD1 AKAP9 SLCO2B1 PSMD11 USO1 DONSON TOGARAM1 DENND1B MITF NPHP4 NEDD8 ATP5MG UPF3A PURA CTSK
SMG8 FEM1B LSM3 NT5C2 RBM25 BAHD1 E2F8 NDUFC1 CARD8 RBM41 ADNP PHLPP1 CDC5L ASPN NGDN LPIN2 PTS RPS18 TSPYL5 CREBZF THAP1 GMEB1 ZBTB40 ERCC4 PDE4DIP
OLFML2B PLA2G2D MAGEA8 ZBTB1 NEIL3 DCTN6 GGNBP2 CUL1 PUM1 SON ZNF16 ASF1A POLR2K GCNT1 RAB22A PPP4R3A ZMPSTE24 SMNDC1 ANKRD17 TSPOAP1 MED23 TRANK1 POLR1HASP ATP1B1 RPS27
CEP76 GTF2A2 CATSPERB FANCI TMF1 NOL4 ATP5PF TDRD3 LMBRD1 TRMT11 GMNN DSCR4 KMT5B ZNF37BP MERTK MYO9A TINF2 ABCC9 PDXDC1 MYCBP2 ARGLU1 PIAS1 LEMD3 ZBTB35 CRBN
BECN1 SLC35D1 PELO RPS15 CCL13 TRIM66 ZNF43 ZNF767P UBE2V2 WASHC5 RRM1 MAN1A1 PAXIP1 ZNF136 TMEM11 WDR59 RAB9A CPD ZNF518A

Decreased expression (310):
FEZ1, ADAMTS8, ABHD8, LFNG, STMN3, DNAJB5, ATG3, PPP1R37, LGALS1, PDGFA, CHRNE, MAPK8IP2, POU3F3, INSL3, HIC1, CFP, CD7, MVK, MAPRE3, KRT4, KCNQ2, TYMP, NEUROG2, MAL, SNN,
OTUD7B, MAPK8IP1, PSEN2, APOBR, ETNK2, FKBP8, SCNN1D, CHRND, COL18A1, VWA1, RPIA, SHH, GDAP1, NDOR1, RASIP1, TMEM259, TRIM46, TRIM3, CES1P1, TES, GZMM, NCS1, BPY2, SUSD4, SOX18,
RHBDL1, PRKACA, PGAP6, SLC2A4RG, INO80B, SGSH, NTN1, ATP1A3, SEZ6L2, CHPF, CDC14A, NES, MLLT1, HOXD12, B3GAT3, RAMP2, IL17B, GLRA1, FZR1, PDZK1IP1, MYL11, TNNI1, VSX1, SLC1A7, ADAMTSL2,
HEYL, VEGFB, TEX28, PRDM8, SH3GLB2, CC2D1A, PLEKHH3, FRMPD1, OMP, ONECUT2, VCX2, OR3A2, EXTL1, TNNC2, PNPLA6, P2RX4, CASS4, STK10, RTN2, GNRH2, HMGCL, GLRA2, L1CAM, PDZD7, ITPRID2,
NEU2, LAMC3, HTR1A, WNT11, SOX14, EEF1A2, ATXN2L, SPI1, ADORA1, MCAM, CTSD, ADGRB2, SLC4A3, GLP2R, LHX5, TNNI2, ACVRL1, ARHGAP28, KANK3, FUT1, NRCAM, DOCK5, NAT8B, PHAF1, PRR4,
SNTG2, FN3K, LRRC20, ZNF785, SLC6A9, PIWIL2, ALX4, FJX1, LILRP2, SLC25A42, RIMS1, FBXL8, CBS, CHRNA4, GDF11, NEUROG3, EFCC1, ALDH1A3, CTSF, TOLLIP, COL4A2, FGF8, NTN3, GBA1LP, ARFRP1,
ASCL2, PIGQ, PCDHGA3, SYNGR4, DLGAP4, SMUG1, ETS1, BAIAP2, CALY, JPH2, CYP11A1, NUCB1, ERVMER34-1, PDE11A, OR1A2, PPDPF, NFKB2, BBLN, RRAS, LTBP4, PTMS, EMID1, NR1H2, IER2, ADRB1,
DNAJB2, SLC52A1, HSD17B8, ALLC, IRF7, SCN1B, ARAF, PRKN, GRIN2D, GSC2, UROS, PBXIP1, RET, SEC14L3, LCN1, EHBP1L1, PODXL2, CSNK1G2, CYP1A1, RYR1, GADD45A, PRKAR1B, TPRA1, ACHE, ABCA7,
ZNF358, PLEKHO1, VPS37B, HKDC1, ST3GAL2, ECE1, RNF43, PKN1, HTR7P1, ASCC3, TMEM222, MBL1P, FXYD7, PCDHGC3, S1PR2, RSPH6A, PPEF1, ATP1A2, ANXA2, WNT7A, NCALD, TNFRSF25, IL17RC, DENND2A, NPPC,
TUBA1A, CALML3, FOXL2, PRMT7, NEUROG1, IRGC, BFSP1, BRSK2, PRICKLE3, WSCD1, HRC, SLC6A4, CNTN2, RAB11B, SDC3, KLHL41, S1PR5, SORBS3, PLD3, NECTIN1, DMBT1, LRRC3, DDC, CACNA1E, MEST,
LMX1B, CACNA2D1, CLDN11, MAN1B1, TNFRSF1B, GNB2, ACTA1, ICAM5, LGALS3, ELOA2, SCRT1, SGCA, F2RL2, TIMM44, CBARP, AGBL5, ZNRF4, ABO, HSD3B1, CHODL, KCNIP1, SIPA1, HIRIP3, FZD2, EEF1AKMT2,
ATP8A2, APOBEC2, TNFAIP2, EDN1, SLC9A3, USP27X, VASP, DGKZ, KCNQ4, FFAR2, TIMCC, CFAP410, NR5A1, FNDC11, LBX1, TFE3, CRYBA4, CADM4, RAB35, CENPB, EFNA2, DISC1, HYI, FFAR3, NHP2,
CRYBB3, LGALS3BP, FAM3A, GNAT2, EIF4A1, MRPL24, PRAMEF11, PLEKHA4, BPNT1, BCAT2
